AC-21-IE62_10uM
Homo sapiens, Harmonizome dataset NIBR DRUG-seq U2OS MoA Box Gene Expression Profiles

Dose=10uM, Mitoguazone, Polyamine Biosynthesis Inhibitors;S-Adenosyl-L-methionine Decarboxylase Inhibitors targeting AMD1 (Novartis, 5351154)

Link: https://pubchem.ncbi.nlm.nih.gov/compound/5351154
Set type: drug perturbation
Association: gene-drug perturbation associations by differential expression of gene following drug perturbation
Measurement: gene expression by RNA-seq

Increased expression (99):
CDPF1, ID1, ATP6V0B, GDF15, AVPI1, TRIP6, BEX2, TIMM10, IMPDH2, COX6A1, PFDN2, AEN, ITM2C, RPS19BP1, MAP2K3, NDUFAF8, SLC3A2, FTL, PPME1, IRAK1, SURF1, MAPKAPK2, ID3, RBM14-RBM4, RNF145,
SERTAD1, RPS15, SUN3, TMA7, CCDC85B, MYL6, ATF4, BBC3, MKNK2, DDB2, SCRIB, HDAC5, OVGP1, NSMF, TMEM205, BAX, BLVRB, DUS1L, CCNI, LYSMD2, LBHD1, PLXNB2, MTLN, CDC42EP1, UBE2Z,
INAFM1, SYNGR2, SERP1, ATP5IF1, MRPL41, SDC4, EPHA2, ALG3, MT2A, NME1, MYL12A, GSTP1, TIMP1, CEBPB, RPL32, VGF, TPM2, INO80E, MRPL36, TNFRSF12A, NDUFAF3, EXOSC5, KCNN4, CHAC1, STX3,
HHATL, RPS2, RPP21, JTB, SCAMP3, NDUFS3, C11orf24, RNASEK, FBXL18, NOP56, RHOC, FOSL1, NR4A3, SAA2, NOP10, BCL2L1, CITED2, GNG5, GPX1, PPP1R35, DMAC1, TIMM44, INKA2, B4GALT5

Decreased expression (85):
- FDFT1 (farnesyl-diphosphate farnesyltransferase 1)
- ERG28 (ergosterol biosynthesis 28 homolog)
- ACTG1 (actin gamma 1)
- SCD (stearoyl-CoA desaturase)
- FADS2 (fatty acid desaturase 2)
- KRT17 (keratin 17)
- SDF2L1 (stromal cell derived factor 2 like 1)
- DHCR7 (7-dehydrocholesterol reductase)
- INSIG1 (insulin induced gene 1)
- RRM2 (ribonucleotide reductase regulatory subunit M2)
- PDLIM7 (PDZ and LIM domain 7)
- TUBB6 (tubulin beta 6 class V)
- MSMO1 (methylsterol monooxygenase 1)
- OAZ2 (ornithine decarboxylase antizyme 2)
- DHRS2 (dehydrogenase/reductase 2)
- NPC2 (NPC intracellular cholesterol transporter 2)
- TAFA5 (TAFA chemokine like family member 5)
- AP1M2 (adaptor related protein complex 1 subunit mu 2)
- HMGCS1 (3-hydroxy-3-methylglutaryl-CoA synthase 1)
- TPM1 (tropomyosin 1)
- JPT1 (Jupiter microtubule associated homolog 1)
- FAM20C (FAM20C golgi associated secretory pathway kinase)
- WNT5B (Wnt family member 5B)
- MUSK (muscle associated receptor tyrosine kinase)
- BIN1 (bridging integrator 1)
- PDXK (pyridoxal kinase)
- ANP32B (acidic nuclear phosphoprotein 32 family member B)
- MVD (mevalonate diphosphate decarboxylase)
- REXO2 (RNA exonuclease 2)
- EIF5 (eukaryotic translation initiation factor 5)
- GLS2 (glutaminase 2)
- EIF4G2 (eukaryotic translation initiation factor 4 gamma 2)
- CCDC167 (coiled-coil domain containing 167)
- POLA2 (DNA polymerase alpha 2, accessory subunit)
- PARVB (parvin beta)
- NAGA (alpha-N-acetylgalactosaminidase)
- DHCR24 (24-dehydrocholesterol reductase)
- IDH2 (isocitrate dehydrogenase (NADP(+)) 2)
- CIRBP (cold inducible RNA binding protein)
- IPO5 (importin 5)
- HNRNPD (heterogeneous nuclear ribonucleoprotein D)
- TGFBI (transforming growth factor beta induced)
- HSPA1A (heat shock protein family A (Hsp70) member 1A)
- ADRM1 (ADRM1 26S proteasome ubiquitin receptor)
- CLPTM1L (CLPTM1 like)
- OAZ1 (ornithine decarboxylase antizyme 1)
- MRPL14 (mitochondrial ribosomal protein L14)
- ITGAE (integrin subunit alpha E)
- SCX (scleraxis bHLH transcription factor)
- CAV1 (caveolin 1)
- PI4KA (phosphatidylinositol 4-kinase alpha)
- AMPH (amphiphysin)
- CANX (calnexin)
- STARD4 (StAR related lipid transfer domain containing 4)
- RHNO1 (RAD9-HUS1-RAD1 interacting nuclear orphan 1)
- SRSF2 (serine and arginine rich splicing factor 2)
- RBM3 (RNA binding motif protein 3)
- HDLBP (high density lipoprotein binding protein)
- HSP90AB1 (heat shock protein 90 alpha family class B member 1)
- POTEF (POTE ankyrin domain family member F)
- RNF103-CHMP3 (RNF103-CHMP3 readthrough)
- MCM6 (minichromosome maintenance complex component 6)
- VMP1 (vacuole membrane protein 1)
- GUCD1 (guanylyl cyclase domain containing 1)
- TCP11L1 (t-complex 11 like 1)
- AMIGO2 (adhesion molecule with Ig like domain 2)
- BCLAF1 (BCL2 associated transcription factor 1)
- SH3D19 (SH3 domain containing 19)
- TMEM97 (transmembrane protein 97)
- MAGED1 (MAGE family member D1)
- KTN1 (kinectin 1)
- FOXS1 (forkhead box S1)
- SEPTIN8 (septin 8)
- FBXO9 (F-box protein 9)
- PLCB3 (phospholipase C beta 3)
- FGF1 (fibroblast growth factor 1)
- MCM3 (minichromosome maintenance complex component 3)
- TBCD (tubulin folding cofactor D)
- SRSF3 (serine and arginine rich splicing factor 3)
- HAPLN1 (hyaluronan and proteoglycan link protein 1)
- CDCA8 (cell division cycle associated 8)
- BIRC5 (baculoviral IAP repeat containing 5)
- TUBB (tubulin beta class I)
- CXCL14 (C-X-C motif chemokine ligand 14)
- EEF1D (eukaryotic translation elongation factor 1 delta)
